# Evolutionarily-Conserved Wnt3 Sp5 Hydra GSE121317 8

Organism: Homo sapiens
Source: Enrichr library RNAseq Automatic GEO Signatures Human
Set type: genes differentially expressed between conditions of a GEO RNA-seq study

Up-regulated or higher (250):
ENOX2, FAM167A, RPL3L, ETV7, CFAP418, DOCK3, MYH15, FAM149B1, ANKRD13A, CFAP119, UTRN, ZNF624, H3C6, NIPAL3, GALM, PPM1L, H3C15, ANXA1, MTSS1, CCR4, ZNF518A, EPB41L4A, CEP120, CREG1, ADGRF3,
CEACAMP10, H4C14, CFAP20DC, PREPL, BRD8, DMXL1, PSMC3IP, ZSCAN12P1, ERO1B, UBE2H, FEZ1, MAP2K5, ABCA5, LZTFL1, LRRTM2, PCDH17, CITED1, GSTCD, SORL1, RP11-756P10.3, GCC2, TFDP2, GLRB, KLHL24, ACSBG1,
MXD1, PTGES3L-AARSD1, GBF1, ZSWIM8, LIMA1, HAP1, GABPB2, GCH1, RTL10, TPH2, ATF7IP, LAMA3, POLA2, CLASP2, IKZF4, MCM6, FOS, DPY19L2P2, H2BC15, FAM153B, SYN1, CDC7, SULT1A4, SLC39A9, CNTNAP2,
NDST4, AC004381.6, IQGAP3, CEACAM22P, H2BC11, SMG1P3, RIMS1, ZBTB11, ZSWIM5, DOCK7, SLX4, NOCT, LZIC, RDH11, ZNF711, LONRF2, UBFD1, CGREF1, ALS2, PAN2, CHD2, IQCC, VAV3, ACTL6B, HIRIP3,
PLEKHA1, RASAL2, MAN2C1, GTF2IP4, DEPDC1, ALOXE3, PHF14, TRIP11, LBH, NBR1, DSC3, SCRN3, SOCS7, BARHL2, DTL, AC240274.1, PLCL1, MTR, CEP97, CCDC117, MST1, ADAMTS6, RABL2B, SEMA3C, RBBP9,
ADPRM, TNKS2, FADS1, CTD-2550O8.5, PFKFB2, PCDH10, FILIP1L, AGBL5, FOSB, RARB, NPL, CEP164P1, H2BC18, CADM2, CDH12, SLC26A2, AMIGO1, PRIM1, PNP, ALG10B, GALNT16, F11R, ACBD7, POU4F1, RECQL,
H3C14, KIFAP3, CYP2R1, CSNK1G1, HPS4, CPEB4, RALGAPA1, SLC25A40, CSRNP3, LPIN2, MGAM, SPPL2B, PPM1F, CCNL2, TPR, NOMO3, CCDC121, IRGQ, ARRDC4, AMN1, ZNF644, STRIP2, KLHL3, CUL5, RNF157,
CEP290, MAVS, ZCCHC12, RALGPS1, SEC24C, TLN2, H4C8, BRCA1, ANKRD20A2P, TMED8, ECHDC2, KLC4, EPS8, DZIP3, KIAA0319, NATD1, DNAJC18, TRAFD1, KIF3A, KIAA2012, PBRM1, POPDC1, NUTM2D, TMEM200A, ABCB1,
SENP2, DDAH1, TARBP1, ACAD11, DCAF8, IGSF11, HINT3, FNDC1, LONRF3, HJURP, NEK9, GAB2, PTPRM, PLEKHA8, DHRS2, C22orf46P, RBL2, GOLGA8A, EIF3CL, ERRFI1, GJC1, ARHGAP42, USP11, KDM7A, PM20D2,
GOLGA2, CYB5D1, ETAA1, FIGNL1, CH17-472G23.4, GCFC2, ALDH6A1, DNAH3, UBXN4, H4C5, TSPYL4, ARL10, ZNF704, DOCK8, TEX14, RPS6KB1, HSPA4L, EPM2A, USP54, ANKRD44, P4HA1, AGAP10P, PRDM2, ULK2, HMMR

Down-regulated or lower (250):
ABHD11, AC013264.1, ADCK2, AHSA2P, ALDOA, ANKEF1, ARHGEF25, ARID3B, ATIC, ATXN7L3, AUTS2, AXIN2, BCOR, BICRA, BLVRB, BMI1, BRPF3, CADM4, CAND2, CAPN1, CARD10, CARHSP1, CASKIN2, CBX2, CBX3,
CBX4, CCDC136, CCND3, CCNE1, CCNI, CD276, CDC42EP1, CDK3, CDKN1A, CENPB, CHPF, CKAP4, CLN6, CMIP, CNPPD1, COL6A1, CORO1B, CRY2, CSRP2, CSTB, CTBP2, CTNNB1, CTSB, CUL7, CYB5R1,
DBN1, DGCR6L, DIRAS1, DLG5, DUSP3, DUSP9, ECHS1, ELF4, ENAH, ERF, FGFR3, FKBP9, FLOT1, FOXJ2, FOXP4, FPGS, GABARAP, GAPDH, GBE1, GDI1, GH1, GIT1, GLIS2, GM2A, GNAI2,
GNB2, GRAMD1A, GRINA, GRK6, GSE1, GSTO1, GYG2, H3-3A, HAND1, HELZ2, HES4, HEY1, HK1, HMGN1, HMGN2, HNRNPA0, HOXB5, HOXB6, HOXD13, HPS6, ID2, INPPL1, ISYNA1, KANK2, KCTD11,
KCTD15, KDELR1, KHNYN, KLF10, KLF11, LA16C-306E5.2, LITAF, LMF2, LMNB1, LRRC42, LRRC8E, LTBP3, LY6E, MAGED2, MAPK3, MAZ, MDK, MFGE8, MGAT1, MIDN, MLF2, MRPS24, MSRB2, MSX2, NACC1,
NCKAP5L, NHSL3, NPIPB5, NPTX2, NR2F1, NT5C2, NUMBL, ODC1, OGFR, PARD3, PAXX, PBX2, PCTP, PDLIM1, PDLIM7, PEA15, PFN1, PGAP6, PHC2, PHGDH, PIM1, PLCXD1, PLEKHH3, PLIN3, PLOD1,
PMAIP1, PNMA2, POGK, POLR3E, PPP1CA, PPP1R14B, PRCP, PSMD8, QPRT, RAB15, RAP2C, RBM38, RCBTB2, RCOR3, RNF138, RP11-1212A22.4, RP3-403A15.5, RPL35, RPS27L, RTL8A, RTN4RL2, RUSC1, SALL2, SAMD1, SAMD11,
SARM1, SCYL1, SEPTIN9, SERTAD3, SET, SFXN4, SH3BP1, SHISA5, SHLD2, SIPA1, SIX1, SIX2, SKIL, SLC12A4, SLC25A5, SLC26A10P, SLC29A1, SLC2A4RG, SLC3A2, SMG1P1, SMG1P4, SMOC1, SMPD1, SOX12, SP8,
SPIRE2, SRC, STMN3, SULT1A3, SV2A, SYDE1, TBC1D1, TBX3, TCF7L2, TESK1, TFAP2A, TK1, TKT, TLE1, TLE5, TMEM126B, TMEM201, TNRC18, TP53I13, TPI1, TPM2, TPM4, TRAF4, TRIP6, TSC22D4,
TSEN34, TSEN54, TSHZ3, TTLL12, TUBB2A, TUBB4A, TYRO3, UAP1L1, UBIAD1, UBL4A, UBQLN2, UBQLN4, UNC119, USP22, VIM, ZBTB18, ZFP36L1, ZIC2, ZNF385A, ZNF467, ZNF503, ZNF641, ZNF703, ZNRF3, ZYX

Study: GSE121317
